# BRD-K02708799_GSK-1059615_BT20_3_h_10_um

Organism: Homo sapiens
Source: Harmonizome dataset LINCS L1000 CMAP Signatures of Differentially Expressed Genes for Small Molecules
Set type: small molecule perturbation
Association: gene-small molecule associations by differential expression of gene following small molecule perturbation
Measurement: gene expression by L1000 assay

Increased expression (72):
1060P11.3 ABAT ABHD4 ADD3 ANKRD28 ANKRD36B APOD ARID5B AZGP1 BLNK C1S CBLB CCL20 CD9 CDKN1B CFB CHI3L1 CP CRP DENND2D DEPP1 EIF1AY ENTPD4 FGA FGFR3
FGG GABARAPL1 GLUL GOLGA8B H1-2 H3C10 HSD11B1 IFI27 IFITM1 IGFBP1 IGFBP2 IL6ST KHDC4 LCN2 LPAR6 LPIN2 MAGEA12 MAGEA3 MAGEA6 MKRN1 NEAT1 NEDD9 ORM1 PDGFRA PEG10
PMAIP1 PRKCA RASGRP1 RBP4 RPS4Y1 SCPEP1 SERPINA1 SERPINA5 SERPINF1 SERPING1 SOD2 SOX4 SPOCK1 STC2 THBS2 TNFSF10 TSC22D3 TUSC3 TXNIP VCAN VNN1 VTCN1

Decreased expression (43):
JPT1, IER3, SOX9, CA2, TLCD3A, PLK1, EIF5, ID1, DLD, NCK1, EGR2, FABP5, PODXL, ACP5, TM4SF1, MGLL, RFC2, RNASE1, KRT7, HLA-DQA1, MAT2A, MALL, TIMM9, CD24, DUSP4,
CXCR4, S100A2, S100P, EAF2, OLFML2B, SLC43A3, VAMP8, PUF60, S100A7, PHLDA1, FOSL1, PHLDA2, EGR3, IER2, NDN, AGRN, RBP1, TSPAN8
